Gene list: GSE214514_1_v_7_bmal1_mouse
Species: Mus musculus (genes given as human orthologs)
Database: Harmonizome dataset RummaGEO Gene Perturbation Signatures
Description: wt young microglia cd11b cre age vs ko aged microglia cd11b cre bmal1 lox/lox age (RummaGEO, )
Study: GSE214514
Link: https://rummageo.com/term-search?q=GSE214514
Set type: gene perturbation
Association: gene-gene perturbation associations by differential expression of genes across RNA-seq samples from NCBI GEO
Measurement: gene expression by RNA-seq

Increased expression (1137):
DTNA, ERC1, SOX21, IQSEC2, NEFL, SCG3, PPP1R1A, RALYL, SEPTIN8, GNAO1, TRPC1, CABP7, TMEM132D, SOX1, GFAP, MAPT, APBB1, HK1, HRH3, NRN1, DMTF1, SELENOW, CDC42BPG, HOMER1, MAPK9,
GABRA6, RIMKLB, WWC1, CAMK2A, R3HDM1, PRKAA2, MYBPC1, DBNDD2, FNDC5, CCK, HEPACAM, EPB41L1, SLC25A4, RIMS4, ZMAT2, FZD3, HRK, CDK14, CHRDL1, RIMS1, SETD7, ENO2, SEL1L3, GPR153, STK39,
OGDHL, HTATSF1, PTPN5, NDUFS1, DAO, DAAM2, TSNAX, FEZ1, B4GALT2, SULT4A1, ZNF239, DBI, ELFN2, DLAT, ADCY5, GRIA1, C1orf21, WASF3, LPAR1, NTSR2, PLCH2, PSD2, GNG13, RGS7, CELF3,
GFRA4, RAB3C, MSI1, HMGCS1, HABP4, NBEA, HPCA, ANKRD6, TUB, SVIP, ANKRD13B, DYNLL2, DPF1, LRRC10B, DLG4, MGAT3, SAMD4A, SAMD14, UCHL1, BEND6, ARPP21, ALG10, AP1AR, GRIN2C, PLPP3,
AKAIN1, PPP1R3F, GRIA4, FLRT1, KIF1A, DIO2, DUSP4, ROBO1, DDN, ITIH3, MLIP, TRMT9B, SPAG9, KCNC4, ENAH, SH3GL3, PNCK, ERC2, LONRF2, GJC3, PFKM, AFF3, CNIH2, ERMN, VTI1B,
AK4, CARMIL2, RTN2, PTPRZ1, ABLIM2, FAM120C, ANTXR1, TTBK2, FRRS1L, KALRN, PAK3, CACNB4, FAM169A, IDH3A, MBP, PPARGC1A, ANK2, KIF3C, KIF21A, STXBP1, SLC8A3, DZANK1, GAREM1, NCS1, RFX4,
CAP2, SCN1B, SPEG, SEPTIN5, RND2, NMNAT2, ARHGEF26, ZSCAN18, TSPAN7, TCF20, ABI2, PAIP2B, ETNPPL, GDAP1, GPR137C, CUX2, FUT9, APPL2, UBA2, RGS20, CEND1, PNMA8C, PVALB, SCN2B, CASKIN1,
NLGN3, ABHD3, PURA, ABHD8, GAS7, MBOAT2, SYT13, CAMK2N1, PBX1, CKB, CMTM4, ZCRB1, SRR, GNB5, PPP2R5B, DUSP8, PANX2, TTL, BMERB1, CREBRF, DOK7, PNPLA8, AJM1, CACNG7, GNG7,
SPIRE1, SCARA3, DCLK3, PSD3, LGR4, BRSK1, IGDCC4, ACSL6, DYNC1LI2, MMD2, BRSK2, DPF3, ADRA2C, NMT2, RORB, C12orf43, NDRG2, KLHL2, CPLX2, DLGAP4, CXXC4, AHCYL2, POGK, RNF182, UPP2,
MINK1, PHLPP1, ZWINT, KIF5A, ABLIM3, SYT14, ADCYAP1R1, RUFY3, TEF, VEGFA, GABRA3, TRIM2, GNL1, SH3GLB2, EN2, IL33, RAB11FIP4, EIF1AX, GPLD1, SHC3, KCNK1, FGF13, DMTN, SCCPDH, LRRC75B,
DNAJC27, STMN2, STAC2, METRN, FRMPD1, VSTM2L, ACSL3, PLEKHA5, SMARCC2, GPT2, HIVEP2, EGR3, NECAB2, LHX2, ZNF664, GLDC, PPP1R37, MAP3K12, BSN, PMM1, CRY2, KLF15, REPS2, MOBP, BMPR1B,
C1orf216, KCNJ16, PDXP, ZNF385B, TRIM44, NEURL1B, CTNNA2, ELK1, DKK3, DCAF6, ZCCHC24, PNMA8A, JPH1, NOL4, EVC2, PTPN3, TTYH1, TMEM38A, PDZD4, BCL11B, GPRIN1, TOM1L2, MAP9, ZNF644, INSYN1,
CHST10, STMN4, FAM184B, ATP6V0E2, PAQR8, KBTBD11, PRKCZ, RIMS3, RORA, UBTD2, UBQLN4, ASRGL1, SMARCD3, RRAGD, AKAP7, DLG1, GPC5, CHN1, TRIM9, CHST2, COL19A1, CSDC2, RBFOX3, R3HDM2, CHST1,
GUK1, CTXND1, LYPD1, NWD1, SPON1, KIF5B, PITPNM1, SOX9, KAT6B, POU3F2, KCNT2, ARK2C, PTPN13, LOC728392, CCSAP, NPAS2, GPM6B, STX1A, PSAT1, GPR62, RASL10B, FBXW7, OMG, RNF157, FGF1,
IRX1, RAVER2, MLLT11, PABPC1L2B, ASIC2, SPATA31F3, TTC9, CHN2, TNIK, SCG5, RCAN2, GPM6A, PRELID3A, STXBP5L, OSBPL5, DGKB, RGS7BP, AMPH, DPYSL3, WASF1, SESN3, GSG1L, PCSK1N, BEX2, TBC1D9B,
ATP6V1G2, CEP126, SMARCA1, MMP24, PACSIN1, NUDT3, SOWAHB, ZNF609, RAB15, JPH3, KCNAB2, ALDH5A1, RIN1, NDN, CACNG8, RPRD1A, KIF1B, PTPN11, JAKMIP1, NPDC1, SHANK2, S100B, OTUD7A, LGI4, KCTD13,
FAM163A, NT5C1A, NETO1, TMEM8B, CLEC2L, PHACTR1, ZNF76, PLCD4, PLEKHB2, PYGO1, NCAN, INA, CCDC136, ADD2, DZIP1, SCRT1, HAP1, ERBB4, SST, ABAT, CCKBR, LSAMP, KCNJ10, PLEKHM2, RASD2,
DIRAS2, DNAL1, SGTB, PCYT1B, NEUROD2, SMAD9, PRXL2B, STARD10, SLC17A7, SYTL5, FRMPD3, MGAT5B, SLC20A1, CELF4, ARNT2, NEURL1, PYGB, SGIP1, CALB2, ID4, GAREM2, PPFIA3, SNPH, DCLK1, TOX2,
CTXN3, SYN2, FRS3, PPA1, MYT1L, GJA1, RNF227, ST6GALNAC5, MAPK10, ARF3, FBXO32, LZTS3, PHYHIPL, CPLX1, SNAP25, EEF1A2, PKP4, SOX11, PROB1, PTPN4, MTUS2, CHD3, EPDR1, TCEAL3, BCAS1,
TAFA5, MYO5A, ZFR, MAGI2, HDGFL3, MAP1A, MTCL1, TASP1, DPYD, EXTL1, GABRA4, FAM124A, DLGAP2, PDE1C, MAPK8IP2, DISP3, CAMKV, GOLM2, COX6A1, CAMK2B, NEFH, ALDH1L1, CMTM5, SYNDIG1L, AMT,
TULP4, CSPG5, EMX2, CACNG2, CBLN3, DBX2, NCDN, PHYHIP, CCDC92B, CTNND2, FBXO44, RAPGEFL1, PPP4R4, GNAZ, SRPK2, PRR36, TRHDE, FLYWCH1, SLC25A23, SMIM45, PATJ, ZCCHC18, FABP3, LRRC7, SNAP91,
KCTD1, CADM4, CDH7, TMEM278, CCP110, ARHGEF9, PPME1, SLC1A3, DUSP26, MAPK8IP3, NEUROD1, KSR2, TRPC6, ARHGAP35, AKAP5, PLP1, HOMER2, BCR, AGAP1, HMGN3, PNMA8B, SPOCK3, RUNDC3A, FAM184A, DAB1,
TMEM271, SYT12, EML2, CKMT1B, NSG2, MYORG, THRA, SHISA9, GABARAPL1, ARHGAP21, PAX6, RABGAP1L, ADGRL3, PSIP1, HCN2, THRB, SCAPER, DGKI, TAGLN3, ILDR2, SOBP, AP1S1, NDRG3, SSBP3, BCAN,
PRKCE, SOD2, GALNT13, EIF5A2, CACNB1, SRRM3, RAB11FIP3, VXN, SOX6, ANKRD29, PPP2R2C, FBXO41, FAM107A, CDH22, IGFBP5, GPR162, PLCXD2, MICAL2, GPR22, LZTS1, OSBPL1A, SYBU, STAU2, ARHGAP33, FJX1,
USP46, ADCY2, TMEM178A, TSR2, AKT3, PDE1B, NIM1K, PSD, DOK6, LMO3, CALN1, SLC6A15, PDK2, DTX1, RIC3, FAM131B, POU3F1, ADORA1, EPOP, TPPP, CFAP36, FMN2, STOX2, ITPKA, GNAL,
SRXN1, CEP170B, SPTBN4, SHANK1, SIPA1L1, GPR37L1, PLCD3, MAP2, NSMF, PINK1, LYPD6, KCNK3, FBXO2, WDR17, LYNX1, ACTR3B, IGSF21, NKAIN1, ZDHHC2, ST18, SLC4A4, ANK1, GPR88, SGSM2, KLHL34,
KCNQ2, GNG3, TP53INP2, SHISAL1, FAXC, CNKSR2, RHOBTB3, IFT81, ARMCX1, ZC3H12B, ETV1, ITSN1, SRGAP3, AIFM3, CABP1, KATNAL1, FAM171B, FAM219A, NACC2, KCNK10, NTRK2, AK5, NAT14, SOX8, KCNIP3,
SPTBN2, GPT, ANKRD12, MYEF2, FGFR1, PPP3CA, MAMLD1, DLG5, SMIM13, ZNF536, RELL2, RGS17, HDAC6, RHBDL1, MAST2, CADPS2, ANKRD40, MFAP3L, EXPH5, NR2F1, BTBD3, AKTIP, CRACDL, CAMTA2, TMEM151B,
ARHGEF4, TRIM46, LUZP2, CALM1, ADARB1, BCL2L2, PDE9A, OLFML1, HDAC11, CAMK2N2, DESI1, RAP1GAP, MTCL3, ARHGAP32, PPP1R16A, NECTIN3, ZNF365, AHCYL1, ST6GAL2, AQP4, PPP1R12B, CBLN1, CNTN1, CNTFR, PLAGL1,
MTURN, GLRB, CELF5, ARHGEF25, UNC79, MAP7, FOLH1, ZMAT3, LRCH2, SH3GL2, ALDOC, PITPNM3, CYFIP2, SOCS7, MAPK4, PPFIA2, VWA5B2, STMN3, FAM78B, ZNF205, PC, GABRB1, WDR13, MYO5B, PPM1A,
VSNL1, PEA15, KAZN, PPP1R16B, ZER1, C2orf81, DNAJC6, CTXN1, DOC2B, GID4, RAB3A, ZBTB47, SLC25A18, VAMP2, DNAJB2, SCRN1, UBE2QL1, RABEP1, GLCCI1, GFOD1, DBN1, SLC6A8, SHD, SPRED3, KLHDC2,
MYH7, ANKRD34A, PLEKHB1, PRMT8, BTBD17, GNG4, TRAK2, CASTOR2, STRBP, PKIA, B3GAT1, LURAP1, LMTK1, NYAP1, RAB6A, SEPTIN3, CLIP4, MID2, CCDC190, MTSS2, PPP1R3C, DDX25, UNCX, OXR1, LIN7A,
WSCD2, TLCD3B, MLC1, ADCY1, NICN1, PGM2L1, CA8, NETO2, SETBP1, SLITRK2, PCBP4, CIT, TGFB3, ZNF423, NRIP3, TUBB3, PPP1R9B, LRRC73, GALNT16, FAM81A, RAB30, TLCD4, FBF1, MAPRE3, ACTL6B,
CHIC1, MPP2, SLC27A1, GNAI1, TMEM47, ARC, PGR, FNDC4, ACSBG1, AKAP6, CCDC92, BICDL1, TRAK1, PHF24, CDC42BPA, KCNJ6, RASAL1, CRTC1, MICU3, NUCLEOLIN, NALF2, RPH3A, PHACTR3, ANKRD63, USP48,
SHF, DRC8, IQSEC3, RIMS2, ATXN1, MAP6D1, NNAT, DRP2, DIRAS1, DCUN1D4, CTNNA3, NRGN, KIAA0513, NFIX, AGT, LRP11, EPHB1, HIPK2, CAMK4, CA11, TNPO2, AFF2, SPTB, CLMN, ACO2,
KIF26B, KIFC2, SNCB, FEZF2, PRRC2B, BRINP1, TNK2, DACT3, TCEAL5, TMEM229A, KIAA0408, BHLHE22, PAK6, HPCAL4, TTC3, HSDL2, AGAP2, EPB41L4B, STUM, NKX6-2, ELAPOR2, CBX5, KIF5C, CALM3, CAPN5,
CNTN5, TIMP4, MYH7B, PTPRT, PIP5K1C, UBQLN2, CAMK2G, MORN4, QDPR, NSG1, PGBD5, MFN2, NEXMIF, ASPHD2, DTNB, OLFM1, SFXN5, FBXL16, ACSS2, COBL, DENND11, CDK5R2, C1QTNF4, MPPED1, ZNF354C,
TMOD2, ICAM5, CCDC120, PRKAR1B, GOLGA7B, TOMM20, EHBP1, CDK16, DLGAP3, EPHA3, TRIM37, POU6F1, JAKMIP2, PMS1, PRKCB, KHDRBS3, SARM1, SPHKAP, TTLL11, TMEM158, LCAT, GPR27, SOX5, PEX5L, ANKS1B,
CACNG4, MEIS2, SOWAHA, CRACD, TDRKH, HS3ST4, CCL27, MB21D2, MAP7D2, GRM4, RAPGEF4, PCP4, SNRPN, CLCN3, MYO16, PACSIN3, UNC13C, SYNGAP1, CPEB3, APBA1, PPM1K, ZC3H7B, RAB6B, TBR1, ARHGAP44,
MAP3K10, NTM, RIDA, HLF, FBXO31, STX1B, CCDC148, PODXL2, OCIAD2, PRICKLE2, NRXN2, TSPOAP1, DACT2, HR, TCP11L1, RUNX1T1, SYN1, RNF208, SOX10, CLIP3, CDH20, MAPK8IP1, AGTPBP1, RRAGB, MDK,
DLGAP1, PPP2R2B, WNT7A, WIPF3, GDAP1L1, IGFBP6, SSPN, ZNF827, KRT222, SH2D5, APBA2, MSANTD4, PARP6, C14orf132, PAK5, BCKDHB, ME1, SLAIN1, GIT1, AUTS2, CYP46A1, PCDH10, ALS2, ARHGDIG, PRXL2A,
FAM163B, SMPD3, TSPYL4, AGAP3, PPM1B, STMN1, SLC22A4, BEGAIN, CHD5, EID1, HECW2, SLC1A2, LRATD1, ZNF106, NIPA1, FAM168A, RASGEF1A, CBX6, JPH4, KIF27, KCNMB4, NRSN1, APC, SBK1, SATB2,
TMEM191C, WNT7B, BEX3, SYT16, CCDC85C, CRYM, WSCD1, CCDC149, KCNN3, CSRP1, MYO6, CACNB3, IMPACT, SYT7, GFRA1, KLC1, PPP1R9A, FGFR2, RBFOX1, ZIC1, PFN2, KCNH3, MRAS, SALL2, SRC,
GAP43, ANKIB1, NCALD, FCHO1, GABBR1, EVI5L, CAMTA1, RABL6, ARHGEF33, CA10, RSF1, NAP1L5, RMDN3, FMN1, AMER2, STK32C, RIT2, SYT9, PAQR4, CDH19, H6PD, PRR18, FADS2, NAPB, ELFN1,
SERGEF, KTN1, GRIK5, TMCC2, CLDN10, POU3F3, SYNPO, BAALC, NCAM2, KLHL29, NDUFB9, ZNF23, PALS2, RGS8, KCNIP2, TRNP1, CPE, KLC2, PKNOX2, CCDC177, RGS6, FGF12, TTC9B, MN1, PURB,
WSB2, NGEF, CNP, CDKL5, SRCIN1, ELAVL3, SUSD4, WNK3, BDH1, ST6GALNAC6, NPAS3, KCNK2

Decreased expression (265):
ABCD1, ABHD15, ACAA1, ACCS, ADGRG1, ADORA3, ADRB2, ANKRD33, ASB2, ATF3, BID, BMF, BMP2K, BPI, BPIFB2, BPIFB4, BPIFB6, BTBD19, BTG2, C1QA, C1QB, C1QC, C5AR2, CALHM2, CARD6,
CASP8, CCDC154, CCR3, CD14, CD300C, CD34, CD68, CD82, CEBPA, CES3, CHRNA9, CHST7, CIDEC, CIMIP4, CLDN6, CMKLR1, CMTM6, CPZ, CRYBA4, CRYBB1, CSF1R, CSF3, CTSD, CTTNBP2NL, CX3CR1,
CYB561A3, CYBC1, DAGLB, DENND2C, DMBT1, DNAJB8, DUSP1, DUSP6, EDEM2, EHD4, ENGASE, ENTPD1, EPX, F11R, FAM110A, FASLG, FCGR1A, FCRL2, FGF6, FHL3, FLI1, FMNL3, FOS, FOXN4, FRMD4B,
GALNT12, GARIN4, GARIN5B, GGT6, GGTA1, GNS, GOLM1, GPR157, GPR31, GPR34, GPR39, GRN, GZMB, GZMH, H1-6, H2AC19, HABP2, HAVCR2, HEXA, HEXB, HFE, HHEX, HK2, HPGD, HPS4,
HVCN1, ICAM1, IER2, IL10RB, IL13RA1, IL6R, INKA1, IRF8, ITGA9, ITGB5, ITIH1, ITPRIPL1, JUN, JUNB, KCNK6, KCTD12, KLF6, KLK4, KLK8, KPNA7, KRT72, KRT84, LAPTM5, LCTL, LGALS9,
LGMN, LHFPL2, LIPA, LPAR5, LRRC3, LTC4S, MAB21L4, MAFB, MARCKS, MFNG, MOB3A, MOB3C, MPG, MRGPRG, MUC20, MYLIP, MYLK2, MYO7A, NAGLU, NFYA, NPL, NR2E3, NRM, NRROS, OLFML3,
OR2B11, P2RY12, P2RY13, P2RY6, PACC1, PAG1, PALD1, PDE3B, PDGFB, PGCKA1, PICALM, PLA2G15, PLEKHO1, PLOD1, PLOD3, PLPPR3, PLSCR3, PLXDC2, PMEPA1, PMP22, PNP, PRCP, PRDM14, PRG3, PRMT2IP,
PROKR1, PTAFR, PTGS1, RAB3IL1, RASGRP3, RGS1, RGS2, RHOB, RHOG, RHOH, RNASE12, RNASE2, RNASE4, RNASET2, RPS6KA1, SALL1, SALL3, SCAMP2, SDF2L1, SELE, SELPLG, SERINC3, SGK1, SIPA1, SLC15A3,
SLC25A45, SLC27A6, SLC29A1, SLC29A3, SLC2A5, SLC34A2, SLC38A12, SLC5A4, SLC7A7, SLC7A8, SLCO2B1, SLFN14, SMAP2, SMTNL1, SNRPA, SOCS3, SPATA13, SPINT1, SPNS3, SSH2, ST3GAL6, STING1, STYXL2, SUSD3, SYNGR2,
TAGAP, TBX10, TBX6, TCL1A, TCN2, TECRL, TENT5A, TENT5C, TEX55, TGFB1, TGFBR2, TIPE2, TLR9, TMEM119, TMEM86A, TNFRSF11A, TNFRSF1A, TNFRSF1B, TP53, TPBGL, TRAPPC14, TREM2, TRIM36, TRIM55, TRIM65,
TSPAN14, TSTD1, TULP2, TWF2, TXNIP, UBE2L6, UBQLNL, VSIR, WASF2, ZFHX3, ZFP36, ZFP36L1, ZNF691, ZP1, ZP3
